Set: PRDM4
Organism: Homo sapiens
Source: Harmonizome dataset CM4AI KOLF21J CRISPRi Gene Perturbation Atlas
Set type: gene perturbation
Association: gene-gene perturbation associations by differential expression of gene A following perturbation of gene B
Measurement: gene expression by RNA-seq
PR domain containing 4. The protein encoded by this gene is a transcription factor of the PR-domain protein family. It contains a PR-domain and multiple zinc finger motifs. Transcription factors of the PR-domain family are known to be involved in cell differentiation and tumorigenesis. An elevated expression level of this gene has been observed in PC12 cells treated with nerve growth factor, beta polypeptide (NGF). This gene is located in a chromosomal region that is thought to contain tumor suppressor genes. [provided by RefSeq, Jul 2008] (NCBI Entrez Gene Database, 11108)

Increased expression (187):
WDR38, CDH5, CHRND, SCG2, CTRL, IZUMO3, OR52A5, PRSS41, PON1, FGD2, SLC6A7, SOX7, IL12RB1, DNAI2, HHEX, TAS2R38, USH1G, NDRG1, MAMSTR, TPBGL, RAX, BTLA, CXCL1, TRPV5, DLX4,
LRRC63, MUC20, TBATA, PTK6, FAM216B, ANKRD34A, TRIM73, MID2, AZGP1, GSTM5, CSTL1, ARHGAP36, OLIG1, SIGLEC1, TLX3, SSTR4, MPL, TUBA3D, CPNE8-AS1, ROPN1L, OPRM1, MGAM, TAF9B, PROX2, XKR3,
GRAP, ABO, RAG1, CAVIN2, CCDC9B, ZNF593OS, CD8B2, SMIM35, MEIOSIN, TMEM270, PLPP4, PLAAT4, HTD2, C15orf62, MLANA, BHLHA9, TFEC, SIM2, SLC22A25, CBLN2, IL31RA, CLIP4, CHRD, TPTE, MYH15,
PRRT4, MS4A3, SOAT2, TMEM119, NPIPB7, MPPED1, PGA5, CLEC17A, CDKN2C, TNFRSF19, NPAS4, CTAG1A, S100Z, GCOM1, NOX1, CYP2A6, FAM177B, SERINC4, C11orf16, C6orf163, HCRT, CEBPE, TBC1D28, ANKRD62, DIABLO,
IL17REL, GNA15, SLC52A1, HBE1, OPRK1, SLC11A1, CDH10, GPR62, IDI2, SH2D1B, CSF1R, PCDHAC1, HPGDS, TEX26, ART4, GPR61, TPPP2, SLCO2B1, HUS1B, PCDHGA2, CRHR1, EVPLL, IL1A, FBXO47, ASTL,
C8B, SLC36A3, METTL21C, HTR4, ANGPTL3, TEX35, CHTF8, ZPLD1, ANGPTL7, GALNT5, CYP27B1, MAGEC3, CD226, MAS1, TLDC2, FAM9B, AIRE, GALR3, IL10RA, CD8B, LGALS9, CYP2W1, CD80, SLC51B, FOXP3,
PRMT6, CYS1, ENPP3, H2BC14, C5orf15, GALNT11, H4C9, PCTP, WBP2, TCF7, ELAC2, SPICP3, ADGRL4, GPATCH11, ACP3, FER, RBM20, NCALD, ZNF622, PTCD2, PLK5, FIBP, DRC11, C10orf95, LSM7,
SLC75A1, DNAH9, OGFOD1, LY6G5B, GPRASP2, ZDHHC9, TMC7, PITPNA, HERC3, DOT1L, TRIM13, DRAP1

Decreased expression (108):
- KCNRG (potassium channel regulator)
- AIFM3 (AIF family member 3)
- PAX3 (paired box 3)
- ARHGAP30 (Rho GTPase activating protein 30)
- HSD3B7 (hydroxy-delta-5-steroid dehydrogenase, 3 beta- and steroid delta-isomerase 7)
- MBOAT4 (membrane bound ghrelin O-acyltransferase MBOAT4)
- PRSS53 (serine protease 53)
- MEI1 (meiotic double-stranded break formation protein 1)
- ASPA (aspartoacylase)
- CERCAM (cerebral endothelial cell adhesion molecule)
- ASAH2 (N-acylsphingosine amidohydrolase 2)
- SFTPD (surfactant protein D)
- F2 (coagulation factor II, thrombin)
- ACOT12 (acyl-CoA thioesterase 12)
- HLA-DPA1 (major histocompatibility complex, class II, DP alpha 1)
- LANCL3 (LanC like family member 3)
- CSNK2A3 (casein kinase 2 alpha 3)
- PANO1 (proapoptotic nucleolar protein 1)
- PROB1 (proline rich basic protein 1)
- CXCR4 (C-X-C motif chemokine receptor 4)
- OR4D1 (olfactory receptor family 4 subfamily D member 1)
- NTN5 (netrin 5)
- GOLGA6L7 (golgin A6 family like 7)
- CCN3 (cellular communication network factor 3)
- PDCD1LG2 (programmed cell death 1 ligand 2)
- PSMB3 (proteasome 20S subunit beta 3)
- SLC2A2 (solute carrier family 2 member 2)
- MYZAP (myocardial zonula adherens protein)
- SLC24A4 (solute carrier family 24 member 4)
- KLB (klotho beta)
- GPR37L1 (G protein-coupled receptor 37 like 1)
- KCNN4 (potassium calcium-activated channel subfamily N member 4)
- CAGE1 (cancer antigen 1)
- DAO (D-amino acid oxidase)
- ARL5C (ARF like GTPase 5C)
- ZNF682 (zinc finger protein 682)
- MLH3 (mutL homolog 3)
- SLC38A8 (solute carrier family 38 member 8)
- FBXL4 (F-box and leucine rich repeat protein 4)
- PAFAH1B3 (platelet activating factor acetylhydrolase 1b catalytic subunit 3)
- PTPN9 (protein tyrosine phosphatase non-receptor type 9)
- AGBL5 (AGBL carboxypeptidase 5)
- CORIN (corin, serine peptidase)
- ASNS (asparagine synthetase (glutamine-hydrolyzing))
- INTS9 (integrator complex subunit 9)
- OGN (osteoglycin)
- PPP1R1C (protein phosphatase 1 regulatory inhibitor subunit 1C)
- PCDHGB6 (protocadherin gamma subfamily B, 6)
- MBLAC1 (metallo-beta-lactamase domain containing 1)
- FBXL22 (F-box and leucine rich repeat protein 22)
- KCNG1 (potassium voltage-gated channel modifier subfamily G member 1)
- AMACR (alpha-methylacyl-CoA racemase)
- TPH1 (tryptophan hydroxylase 1)
- SHISAL2A (shisa like 2A)
- KLF5 (KLF transcription factor 5)
- KIF3A (kinesin family member 3A)
- NPR1 (natriuretic peptide receptor 1)
- BTRC (beta-transducin repeat containing E3 ubiquitin protein ligase)
- ZNF827 (zinc finger protein 827)
- ATM (ATM serine/threonine kinase)
- PFDN6 (prefoldin subunit 6)
- CREB5 (cAMP responsive element binding protein 5)
- TZMP1 (transition zone microprotein 1)
- CDK11A (cyclin dependent kinase 11A)
- PRDM4 (PR/SET domain 4)
- IPCEF1 (interaction protein for cytohesin exchange factors 1)
- PRXL2B (peroxiredoxin like 2B)
- CCDC124 (coiled-coil domain containing 124)
- ELAVL3 (ELAV like RNA binding protein 3)
- NEGR1 (neuronal growth regulator 1)
- CHRNA3 (cholinergic receptor nicotinic alpha 3 subunit)
- CENPP (centromere protein P)
- ALOX12B (arachidonate 12-lipoxygenase, 12R type)
- C11orf24 (chromosome 11 open reading frame 24)
- GPM6B (glycoprotein M6B)
- MAP2K5-DT (MAP2K5 divergent transcript)
- CATSPER4 (cation channel sperm associated 4)
- ITGBL1 (integrin subunit beta like 1)
- SMOC1 (SPARC related modular calcium binding 1)
- HCN3 (hyperpolarization activated cyclic nucleotide gated potassium channel 3)
- SPRYD3 (SPRY domain containing 3)
- RHBG (Rh family B glycoprotein)
- FAM50B (family with sequence similarity 50 member B)
- AMN1 (antagonist of mitotic exit network 1 homolog)
- RNPEPL1 (arginyl aminopeptidase like 1)
- NCAPG (non-SMC condensin I complex subunit G)
- SPTY2D1 (SPT2 chromatin protein domain containing 1)
- PRRC1 (proline rich coiled-coil 1)
- PLD1 (phospholipase D1)
- PPP2R5B (protein phosphatase 2 regulatory subunit B'beta)
- AAAS (aladin WD repeat nucleoporin)
- SCART1 (scavenger receptor family member expressed on T cells 1)
- RNASE4 (ribonuclease A family member 4)
- CORT (cortistatin)
- ECT2L (epithelial cell transforming 2 like)
- MYT1L (myelin transcription factor 1 like)
- TRIM69 (tripartite motif containing 69)
- PIK3R3 (phosphoinositide-3-kinase regulatory subunit 3)
- SH3BGR (SH3 domain binding glutamate rich protein)
- HADHA (hydroxyacyl-CoA dehydrogenase trifunctional multienzyme complex subunit alpha)
- AGPAT4 (1-acylglycerol-3-phosphate O-acyltransferase 4)
- TFB1M (transcription factor B1, mitochondrial)
- NARS2 (asparaginyl-tRNA synthetase 2, mitochondrial)
- NPIPB2 (nuclear pore complex interacting protein family member B2)
- MAPRE1 (microtubule associated protein RP/EB family member 1)
- TCF12 (transcription factor 12)
- HRH3 (histamine receptor H3)
- KATNB1 (katanin regulatory subunit B1)
